Organism: Homo sapiens
Source: Enrichr library Table Mining of CRISPR Studies
Set type: hits from tables of published CRISPR screens

Genes (20):
UBL4A, STK11, CAPN7, DCAF8, USP47, HES3, LIMK1, ZGPAT, DDB1, PLPP1, KLK9, CPAP, RAD23B, PTCD1, RNF13, RIOK2, HDAC3, MAP3K8, WDR48, OCIAD2

Gene set: Enrichment validated high list genes, PMC4877570 (Table1)
Study: PMC4877570
